# Modification Alteration Ebv Gc GSE135176 3

Organism: Homo sapiens
Source: Enrichr library RNAseq Automatic GEO Signatures Human
Set type: genes differentially expressed between conditions of a GEO RNA-seq study

Up-regulated or higher (250):
ABCC1 ABCC2 ABCC3 ABHD2 ABLIM1 ACTR2 ADAP1 ADD3 ADGRG5 AGR2 AKAP1 AKAP9 ALDH1A1 ALDH3A2 ANKRD17 ANKS4B ANO1 ANXA4 ARHGAP12 ARHGAP32 ARHGEF12 ARHGEF38 ASCC3 ATL2 ATP11A
ATP1B1 ATP2C2 ATP8B1 ATXN7L3B AVL9 B3GNT3 BACE2 BIRC6 CBLC CD24 CD46 CDC50B CDCP1 CDH1 CDH17 CDH3 CEACAM6 CERS6 CHD3 CLCN3 CLDN12 CLDN2 CLRN3 CMTM4 CMTM6
COBL CPD CPT1A CTAG2 CTNNB1 CYP4F11 CYP4F12 DDC DDX4 DENND11 DKK4 DOCK9 DPY19L1 DSG2 DSP DTX4 DUSP6 EHBP1 ELAPOR2 EML4 ENC1 ENPP3 EP300 EPB41L2 EPB41L4B
EPCAM EPHB2 EPS8 EPS8L3 ERMP1 ERV3-1 ESRP1 ESYT2 FAT1 FERMT1 FOXA2 FOXQ1 FYRD1 GAD1 GALNT1 GALNT5 GCLC GDF15 GFPT1 GIPC2 GLG1 GMDS GPA33 GPRC5C GPX2
GRHL2 GSAP GTF2I H1-0 HECTD1 HEPH HMGCS2 HNF4A HNF4G HSD11B2 HSPA4L HSPH1 IL2RG ITGA6 ITGB4 ITGB5 ITPRID2 JUP KLF13 KMT2C LAMA5 LGR4 LGR5 LLGL2 LMO7
LRBA LRCH1 LRIG1 LRP1 LSR LYN LYRM1 MAGEA12 MAGEA3 MAGEA6 MEP1A MGAM2 MGAT5 MIA2 MT-ND4L MT-ND5 MUC13 MVP MYB MYCBP2 MYH14 MYO5B NCOR1 NEB NHSL3
NKX6-3 NMUR2 ONECUT3 OXR1 PCYOX1 PDPK1 PDX1 PERP PHGR1 PHLDA1 PKP2 PLA2G4A PLEKHG4 PLPP2 POGLUT3 POLR1A PPP4R3B PRKD3 PROSER1 PRR15L PTPN12 RAB15 RAD21 RALGAPA2 REG4
RETSAT RHPN2 RMND5A RNF157 RNF43 RNF6 RPS4Y1 RRM2B RTKN S100A14 SAT1 SCARB2 SDC1 SEL1L3 SERINC5 SH3YL1 SHROOM3 SIPA1L3 SLC12A2 SLC12A7 SLC1A4 SLC39A14 SLC44A1 SLC5A6 SLC9A2
SLITRK6 SLK SMG1 SORL1 SOX9 SPATA13 SPEN SPINT2 SPRED2 SPTBN1 SRRM2 ST14 STARD10 STEAP1 STT3B SYNE2 SYT13 TANC1 TASOR TBX3 TC2N TET3 TGFA TGFBR2 TM7SF3
TM9SF2 TM9SF3 TMEM131 TMEM63A TMX4 TNFRSF1B TNRC18 TRABD2A TRIM24 TSC22D1 TSPAN8 TTYH3 TUBA3C USH1C USP34 VDR VEGFA VSNL1 XPO1 ZFP36L1 ZFP36L2 ZMYM2 ZMYND8 ZNF318 ZNF664

Down-regulated or lower (250):
ACAT2, ADSL, AMOTL2, ANKRD1, ANXA2, AP2M1, APOBEC3B, ARL6IP4, ARMCX6, ARPC1B, ATP5PO, ATP6V0E1, ATP6V0E2, BEX1, BEX3, BMP5, CAV1, CAVIN1, CBS, CCN1, CCN2, CCNB1, CD55, CDC20, CDH2,
CDK4, CDK9, CDKN2A, CKB, CKS1B, CLDN11, CNRIP1, COL12A1, COL1A1, COL3A1, COL4A2, COL5A2, COMMD4, COPS6, COTL1, COX5B, CPNE7, CUTA, CYBA, DBN1, DCTN3, DKK1, DKK3, DNM1, DPYSL3,
DRAP1, DTYMK, DYNC2I2, DYNLT1, EBP, EDF1, EEF1A2, EHD1, EIF4EBP1, EIF5A, ELOVL5, ELP5, EMD, EMP3, EXOSC2, FADS2, FADS3, FAF1, FAM50A, FARP1, FBN2, FDPS, FERMT2, FKBP10, FLNA,
FLNC, FLOT1, FLOT2, FNBP1, FOSL1, GABARAPL1, GDI1, GFRA1, GNAI2, GPC1, GRHPR, GSTM3, HBEGF, HLA-B, HSD17B10, HSPA1A, HSPB8, ID3, IGFBP3, IMPDH1, IRX1, ITM2C, JTB, KIF20A, KIRREL1,
KNSTRN, KRT7, L1CAM, LAPTM4B, LDHB, LDOC1, LGALS1, LIMCH1, LY6E, LY6K, MAP1LC3B, MAP7D3, MATN2, MCAM, MELTF, MFGE8, MRC2, MRPL41, MRPL51, MRPS2, MRPS21, MSN, MXRA7, MYBL2, MYL6,
MZT2B, NCS1, NDUFA2, NDUFA8, NDUFB9, NDUFS8, NELFE, NNMT, NOP10, NPPB, NUAK1, NUDT5, OPTN, P3H1, P3H2, P3H3, PBDC1, PDLIM1, PDLIM4, PDLIM7, PEA15, PEG10, PFDN2, PFDN6, PHGDH,
PHLDB1, PHPT1, PLAC8, PLIN3, PLP2, PMF1, PMP22, POLR2F, POLR2L, PPME1, PPP1R14B, PQBP1, PRELID1, PRPS1, PRSS21, PSMB4, PSMB7, PSMD4, PSRC1, PTGES2, PTMS, PTTG1, QSOX1, RAB13, RAB31,
RAB32, RAB34, RABEPK, RACK1, REC8, RNASEH2C, ROMO1, RPL10, RPL19, RPL23, RPL24, RPL26L1, RPL27, RPL31, RPL32, RPL35A, RPL36A, RPL37, RPL37A, RPL39, RPL39L, RPL41, RPL7A, RPL8, RPL9P8,
RPS15, RPS18, RPS23, RPS25, RTL8C, RUVBL1, S100A13, SCRN1, SERPINH1, SGCE, SIRPA, SLC16A3, SLC6A8, SMS, SPARC, SPDL1, SSNA1, ST6GALNAC6, STK25, SWI5, TAGLN, TATDN1, TCEAL4, TGFBI, THBS1,
TIMP2, TMEM9, TMSB4X, TOMM6, TOR1A, TPI1, TPM1, TPST1, TRIP13, TROAP, TRUB2, TTC1, TUBA1A, TUBA1B, TUBB2A, TUBB4B, TWIST1, TWIST2, UBE2S, UCHL1, UNG, URM1, VIM, VSIR, ZYX

Study: GSE135176
